BRD-A38030642_-666_A375_6.0_h_10.0_um
Homo sapiens, Harmonizome dataset LINCS L1000 CMAP Signatures of Differentially Expressed Genes for Small Molecules

Set type: small molecule perturbation
Association: gene-small molecule associations by differential expression of gene following small molecule perturbation
Measurement: gene expression by L1000 assay

Increased expression (96):
- 1060P11.3
- AARS1 (alanyl-tRNA synthetase 1)
- ABAT (4-aminobutyrate aminotransferase)
- APOD (apolipoprotein D)
- ARHGEF2 (Rho/Rac guanine nucleotide exchange factor 2)
- ASNS (asparagine synthetase (glutamine-hydrolyzing))
- ATP2B1 (ATPase plasma membrane Ca2+ transporting 1)
- AZGP1 (alpha-2-glycoprotein 1, zinc-binding)
- BTG1 (BTG anti-proliferation factor 1)
- CAPN6 (calpain 6)
- CARS1 (cysteinyl-tRNA synthetase 1)
- CDH11 (cadherin 11)
- CDKN1C (cyclin dependent kinase inhibitor 1C)
- CDKN2A (cyclin dependent kinase inhibitor 2A)
- CEBPG (CCAAT enhancer binding protein gamma)
- CHIC2 (cysteine rich hydrophobic domain 2)
- CLDN3 (claudin 3)
- CLDN4 (claudin 4)
- CLIC4 (CLIC family member 4)
- CREB3L2 (cAMP responsive element binding protein 3 like 2)
- CRISPLD2 (cysteine rich secretory protein LCCL domain containing 2)
- CSRP1 (cysteine and glycine rich protein 1)
- CYP1B1 (cytochrome P450 family 1 subfamily B member 1)
- DCN (decorin)
- DDAH1 (dimethylarginine dimethylaminohydrolase 1)
- DDIT3 (DNA damage inducible transcript 3)
- DDIT4 (DNA damage inducible transcript 4)
- EGFR (epidermal growth factor receptor)
- ENPP1 (ectonucleotide pyrophosphatase/phosphodiesterase 1)
- EPRS1 (glutamyl-prolyl-tRNA synthetase 1)
- FHL2 (four and a half LIM domains 2)
- FXYD3 (FXYD domain containing ion transport regulator 3)
- GADD45A (growth arrest and DNA damage inducible alpha)
- GARS1 (glycyl-tRNA synthetase 1)
- GDF15 (growth differentiation factor 15)
- GFPT1 (glutamine--fructose-6-phosphate transaminase 1)
- GLRX (glutaredoxin)
- GRB10 (growth factor receptor bound protein 10)
- HAL (histidine ammonia-lyase)
- HBB (hemoglobin subunit beta)
- HERPUD1 (homocysteine inducible ER protein with ubiquitin like domain 1)
- HSPA13 (heat shock protein family A (Hsp70) member 13)
- IFI6 (interferon alpha inducible protein 6)
- IGFBP3 (insulin like growth factor binding protein 3)
- IGHD (immunoglobulin heavy constant delta)
- IL6ST (interleukin 6 cytokine family signal transducer)
- ISG20 (interferon stimulated exonuclease gene 20)
- KDELR3 (KDEL endoplasmic reticulum protein retention receptor 3)
- MAGED2 (MAGE family member D2)
- MAP7 (microtubule associated protein 7)
- MBNL2 (muscleblind like splicing regulator 2)
- METRN (meteorin, glial cell differentiation regulator)
- MGLL (monoglyceride lipase)
- MTHFD2 (methylenetetrahydrofolate dehydrogenase (NADP+ dependent) 2, methenyltetrahydrofolate cyclohydrolase)
- MTSS1 (MTSS I-BAR domain containing 1)
- MYB (MYB proto-oncogene, transcription factor)
- MYC (MYC proto-oncogene, bHLH transcription factor)
- NBPF10 (NBPF member 10)
- NFIL3 (nuclear factor, interleukin 3 regulated)
- NUPR1 (nuclear protein 1, transcriptional regulator)
- PAPSS2 (3'-phosphoadenosine 5'-phosphosulfate synthase 2)
- PCK2 (phosphoenolpyruvate carboxykinase 2, mitochondrial)
- PDGFRA (platelet derived growth factor receptor alpha)
- PEG3 (paternally expressed 3)
- PELI1 (pellino E3 ubiquitin protein ligase 1)
- PHGDH (phosphoglycerate dehydrogenase)
- PLAT (plasminogen activator, tissue type)
- PMAIP1 (phorbol-12-myristate-13-acetate-induced protein 1)
- PRSS8 (serine protease 8)
- PSAT1 (phosphoserine aminotransferase 1)
- PYCR1 (pyrroline-5-carboxylate reductase 1)
- S100P (S100 calcium binding protein P)
- SEL1L3 (SEL1L family member 3)
- SELENOP (selenoprotein P)
- SERP1 (stress associated endoplasmic reticulum protein 1)
- SERPINA3 (serpin family A member 3)
- SERPINE2 (serpin family E member 2)
- SHMT2 (serine hydroxymethyltransferase 2)
- SLC16A6 (solute carrier family 16 member 6)
- SLC1A1 (solute carrier family 1 member 1)
- SLC7A11 (solute carrier family 7 member 11)
- SNHG32 (small nucleolar RNA host gene 32)
- STC2 (stanniocalcin 2)
- TARS1 (threonyl-tRNA synthetase 1)
- TESC (tescalcin)
- TFF1 (trefoil factor 1)
- TFF3 (trefoil factor 3)
- TIMM9 (translocase of inner mitochondrial membrane 9)
- TIMP3 (TIMP metallopeptidase inhibitor 3)
- TPD52 (tumor protein D52)
- TRIB3 (tribbles pseudokinase 3)
- TSPAN13 (tetraspanin 13)
- TXNIP (thioredoxin interacting protein)
- UGDH (UDP-glucose 6-dehydrogenase)
- XBP1 (X-box binding protein 1)
- YARS1 (tyrosyl-tRNA synthetase 1)

Decreased expression (37):
- UCHL1 (ubiquitin C-terminal hydrolase L1)
- CCND2 (cyclin D2)
- GJA1 (gap junction protein alpha 1)
- TRAPPC3 (trafficking protein particle complex subunit 3)
- PDE4B (phosphodiesterase 4B)
- CHI3L1 (chitinase 3 like 1)
- CXCL5 (C-X-C motif chemokine ligand 5)
- SLC27A3 (solute carrier family 27 member 3)
- PCNA (proliferating cell nuclear antigen)
- SLPI (secretory leukocyte peptidase inhibitor)
- PTGS1 (prostaglandin-endoperoxide synthase 1)
- PCDH7 (protocadherin 7)
- KRT6A (keratin 6A)
- GZMB (granzyme B)
- CXADR (CXADR cell adhesion molecule)
- IFNG (interferon gamma)
- HLF (HLF transcription factor, PAR bZIP family member)
- REG3A (regenerating family member 3 alpha)
- MRPS2 (mitochondrial ribosomal protein S2)
- S100A9 (S100 calcium binding protein A9)
- ALDH3B2 (aldehyde dehydrogenase 3 family member B2)
- CCL8 (C-C motif chemokine ligand 8)
- FHOD3 (formin homology 2 domain containing 3)
- JMJD6 (jumonji domain containing 6, arginine demethylase and lysine hydroxylase)
- S100A8 (S100 calcium binding protein A8)
- DEFB1 (defensin beta 1)
- SPR (sepiapterin reductase)
- CCL4 (C-C motif chemokine ligand 4)
- ACTG2 (actin gamma 2, smooth muscle)
- SYNM (synemin)
- CXCL9 (C-X-C motif chemokine ligand 9)
- MPPED2 (metallophosphoesterase domain containing 2)
- ITGB1BP1 (integrin subunit beta 1 binding protein 1)
- KCNJ16 (potassium inwardly rectifying channel subfamily J member 16)
- MMP12 (matrix metallopeptidase 12)
- ADH1B (alcohol dehydrogenase 1B (class I), beta polypeptide)
- SRC (SRC proto-oncogene, non-receptor tyrosine kinase)
